# Ticlopidine-223 mg/kg in CMC-Rat-Liver-1d

Organism: Rattus norvegicus
Source: Enrichr library DrugMatrix
Set type: genes differentially expressed in rat or human cells and tissues after a compound
Resource: https://ntp.niehs.nih.gov/drugmatrix/

Up-regulated or higher (323):
Ppp3ca, Upb1, Esd, Tmem147, Akr1a1, Hsd3b7, Slc22a18, RGD1561181, Rpl23, Desi2, Abcb6, Macrod1, Ncln, Mrps35, Bola1, Mpst, Vtn, Rrm1, Gckr, Acads, Acy1, Cox5a, Etfb, Ddx6, LOC685548,
Fbxw5, Psma2, Mki67, Rpl29, Acox2, Cbs, Eci3, Rexo2, Gstt3, Grhpr, Mgst1, Cdkn2c, Dnajc3, Ppcs, Apoe, Cops6, Ndufb7, Stmp1, Nqo1, Pgam1, Cyb5a, Xylb, Rps8, Ak3, Hsd17b2,
Ndufa3, Tuba1b, Cd14, Fads1, Mrfap1, Rpl10a, Rps3a, Wdr83os, Stmn1, Gda, Tcp1, Mrpl17, Mlycd, Reep6, Ldha, Wbp1l, Proc, Mif, Cenpt, Slc39a4, Psmd3, Cdk1, Pacc1, Nomo1, Timm13,
Glyatl2, Paics, Plpp2, Psmg1, Cops9, Tmed9, Pgls, Eif4ebp1, Pgk1, Haus4, Dctpp1, Vdac2, Ube2z, Prdx1, Rps5, Ppa1, Utp3, Cyp2c6, Rps15, Fth1, Ndufa5, Cox19, Rps19, Timm8a1, Scamp4,
Eef2, Rad23b, Stard10, Sod1, Psme1, Cideb, RGD1564906, Eef1g, Dhrs3, Clu, Psmc1, Alad, Sigmar1, Psma4, Psmd2, Fcgrt, Srxn1, Gclc, Psmb7, Sult1e1, Psme2, Tst, Tpsb2, Tmem97, Trap1,
Entpd4, Urah, Lrpprc, Rps11, LOC679725, Ddc, Gpat4, Mpnd, Mrto4, Snrpel1, Ces1c, Usf2, Psme4, Ndufaf8, Insig2, Cavin3, Agt, Fam98a, Rex1bd, Kdelr1, Acaa2, Calm2, Gars1, Ei24, Babam1,
Tubb4b, Psmc5, Stbd1, Atp5pb, Atp5mc1, Cyp2e1, Akt1, Inmt, Ethe1, Samm50, Furin, Minpp1, Asgr1, Slc48a1, Rpl12, Ctsl, Gsta2, Cdca8, RGD1563521, Ndufs7, Nubp1, Prc1, Cops4, Acox1, Rbbp7,
Gclm, Adh4, Cpped1, Tpt1, Gstt1, Wbp2, Napa, Acaa1b, C1qbp, Zwint, Immt, Nherf1, Tmem205, Prdx2, Rbis, Nploc4, Ahcy, Guk1, Mrpl11, Dohh, Abcb11, Rps10, Cpt1a, Gsr, Pemt,
Ran, Ninj1, Pdia3, Emc3, Osgin1, Cyp1a2, Sgta, C1qb, UGT1A6, Trappc1, Sumo3, Npepl1, Mlec, Mrps7, Dhrs1, Taldo1, Tmem41a, Psmb3, Rps20, Hrg, Kifc1, Ephx1, Ftcd, Osbpl9, Orm1,
Cisd3, Alas1, Mrpl28, Pbld1, Lig1, Cpt2, Rpl39, Ces1e, Papss2, Tubb5, Psmd4, Nme1, Phlda3, L3mbtl2, Tgfbr2, Btf3, Txn1, Spc24, Hspe1, Epha8, Laptm4b, Gstp1, Usp5, Dcxr, Tle5,
Ube2g2, Ap2m1, Cyp3a23-3a1, Lman1, Irak1, Nme2, Itpa, Ndufb10, Atp6ap2, Decr1, Ndufb5, Rab5if, Slc25a3, Mrps16, Hp, Gstm1, Gsta3, Slc22a1, Hmgb2, Emc10, Ola1, Rpl21, Tmem14c, Apoa1, Exosc4, Haao,
Psmc4, Selenbp1, Fmo5, Atp5mc2, Pgrmc1, Raly, Wdr18, Mrpl16, Slc25a10, Slc22a7, Hcfc1r1, Micos10, Tsen34, Itih3, Psma6, Cuta, Mrps30, Oxa1l, Pigr, Creg1, Adh1c, Nit1, Hmgcs1, Atp5po, Cfl1,
Fabp1, Dnajc9, Rack1, Slc25a30, Akr7a3, Ip6k1, Apcs, Nedd8, Ugdh, Urod, Rpl32, Bsg, Galnt2, Eif3g, Dynll2, Rps6, Atp5f1d, G6pc1, Coa5, Aspg, Hmgn1, Pnpla2

Down-regulated or lower (277):
Naxd, Rnase4, Cfi, Gck, Lipc, Cyp7a1, SULT1C1, Mogs, Sult1a1, Enpep, Sec11a, Nsdhl, Atp5f1a, Dapk1, G0s2, Cpeb4, Eef1b2, Dstn, Kcna2, Akr1d1, Slc19a2, Pecr, Dgat2, Pdia5, Lypla1,
Avpr1a, HSD3B, RT1-Da, Ccl6, Ctsc, Rab29, Mag, Smim14, Zfp36l1, Cyp3a18, Rnls, RGD1309362, Acsl4, Adtrp, Map2k5, Rbp1, Asgr2, Tat, Nrep, Acly, Serpina10, Pdia4, Cdh1, Vps51, Serp1,
Gldc, Adora3, Khk, Pnp, Pon2, Apoa2, Nudt4, Tnfrsf9, Baat, Cbfb, Gc, Herpud1, Ccdc126, Pef1, Mrps5, Ppp1r3c, Nnt, C1s, Ldhal1, Pnrc1, Nr1h4, Bri3, Lamp2, Zfand6, Ubl3,
Cox7b, Nfe2l2, Cxcl12, Vmp1, Uba2, Ibsp, Irf2bpl, St3gal6, Tsc22d1, Cyp2a2, Sparc, Phb2, Gnai3, Gdi2, Hadh, Tfrc, Pah, Itm2c, Sec23b, Fabp7, Arf4, Slco1a1, Smad5, Myh9, Aadat,
RGD1565157, Prdx4, Selenof, Lyplal1, Sec22b, Cnot8, Cisd1, Naxe, Smim7, Hao2, Srd5a1, Cyp2c11, Spp2, Cth, Gnmt, Asic3, Inhbe, Ugt2b15, Selenop, Slco2b1, Rpl6, Tagln2, Nptxr, Smpd1, Tent2,
Fndc3a, Gnpnat1, Abca8a, Slc10a1, Auh, Mtarc1, C3, Gbe1, Aldh6a1, Eif5, Fem1b, Tmed2, Use1, Fasn, Bet1, Dio1, C4bpa, Trpm7, Popdc2, Ece1, Tbca, Icam1, Txnip, Tsku, Sar1b,
Rarres2, Serpind1, Cdo1, Sc5d, Pxmp2, Ndufb8, Capn15, G3bp2, Slc38a2, Lcat, Erlin1, Tmem50a, Dnase1l3, Dpyd, Ssr2, Hmga2, Dhtkd1, Pon1, Glod5, Atp1b1, Itih4, LOC120101643, Tm9sf2, Fbxo9, Fgb,
Slc2a2, Ankrd13c, Mgat4b, Serpina3c, Tmed10, Serpina3n, C9, Canx, Prodh2, Fcna, Pgap6, Acadm, Aadac, Ssr3, Ndufb11, Bzw1, Kdelr2, Serpina3m, Cul3, Churc1, Comt, Tmem256, Cpb2, Pklr, Kmo,
Stac3, Bckdhb, Mrpl15, Acsl1, Mtch2, Crot, Oaf, Rbm39, Akr1c14, Uox, Vegfa, Nt5e, Cd1d1, Tacr1, Crem, Tgoln2, Kynu, Enpp3, Ca3, Cdc50a, Cept1, Otc, Sec63, Akap4, Mrpl32,
Reln, Timm10, Alb, Srsf11, Dnajb9, Npc2, Rida, Uqcrh, Nupr1, Aldh3a2, Mal2, Glul, Tspan12, Prkd3, Nlgn2, Cp, Rdh10, Slc34a2, Psma5, Apoa5, Map4k3, P4hb, Rab11a, Hnrnpk, Washc3,
Hspa5, Rcl1, Stat2, Tmed7, Clpx, As3mt, Nit2, C4bpb, Yrdc, Tram1, Agxt2, Tm4sf4, Sert1, Alcam, Anxa1, Sult2a1, Mpc1, Spcs3, Fetub, Slc40a1, Mcee, C18h18orf32, Fmc1, Scp2, Uso1,
Cycs, Gk
